Set: Mannitol
Species: Homo sapiens
Database: Enrichr library LINCS L1000 Chem Pert Consensus Sigs
Set type: genes differentially expressed after treatment with a drug or compound
Resource: https://maayanlab.cloud/sigcom-lincs/#/Download

Up-regulated or higher (248):
A2M, ACSL3, ADGRG2, AFP, AGAP1, AHSG, ALB, ALDH1A2, ANGPT2, ANO1, ANP32E, APOA1, APOA2, APOB, APOH, ARHGAP19, ARHGDIB, ARHGEF6, ARL6IP1, ASPM, ASPN, ATAD2, ATP1A1, AURKA, BARD1,
BBX, BCL3, BIRC5, BUB1, CAV1, CBR3, CBX1, CCDC86, CCL5, CCNA2, CCNB2, CCNF, CD14, CD34, CD69, CD93, CDA, CDC20, CDCA3, CDH1, CDK1, CDKN1B, CDKN2C, CDKN3, CEACAM1,
CENPF, CGA, CIAO3, CLEC11A, CNN3, COCH, COL15A1, CP, CPE, CPNE1, CRABP1, CRABP2, CREB1, CSRP2, CTR9, CX3CR1, CXCL10, CYP26B1, DAAM1, DBF4, DFFB, DLGAP5, DLK1, EFNB2, ELOC,
ENPP1, EPCAM, ERG, F13A1, F2RL1, FABP1, FABP4, FABP5, FAM111A, FASTKD3, FCGBP, FCGR2A, FCGR3B, FCGRT, FMOD, FN1, FOXM1, FST, FYB1, GALNT1, GALNT12, GHR, GIMAP4, GIMAP6, GINS1,
GPC3, GPRC5B, GSTM3, GTSE1, HAUS3, HERC5, HMGB2, HMMR, HOXA5, HOXB7, HSD17B2, ID3, IFI27, IFI44, IFI44L, IFI6, IFIT1, IFIT2, IFIT3, IFITM2, IGF2BP3, IGFBP5, IGFBP6, IGLL1, IGSF3,
IKZF1, INAVA, IQGAP2, ISLR, ITM2A, ITPKB, JADE3, JUP, KIF14, KIF15, KIF20A, KIF4A, KIF5C, KRT15, KRT19, KRT23, LEF1, LMNB1, LMO2, LPAR1, LSM5, LTBP1, LYPLA1, MAFB, MAGEA3,
MAGED2, MDK, MGP, MMD, MRTFB, MSX1, MTUS1, MX1, MYBL1, NCOA2, NDC80, NDUFAF3, NEK2, NGRN, NID2, NKX3-1, NRN1, NSD2, NUP50, OAS3, OLFML2B, OLFML3, PBK, PDE9A, PEG10,
PEG3, PGF, PLK1, PLLP, PNISR, POSTN, PPP1R13B, PRAME, PRC1, PRPS2, PSIP1, PSMD2, PSRC1, PTP4A2, PTTG1, RAB25, RACGAP1, RAPGEF5, RBBP6, RBM47, RCOR1, RNF4, RPA3, RRAGD, RREB1,
RSAD2, S100PBP, SCGB1D2, SCGB2A1, SCGB2A2, SCML1, SCML2, SCUBE2, SELENOW, SERINC5, SERPINA3, SERPINA5, SGCE, SKP2, SLC16A6, SLC26A3, SMAD1, SMC4, SNAI2, SOX9, SPARCL1, SPRY1, SRPX, STAB1, SYNM,
TAB2, TACC3, TF, TGFB3, TIMP3, TLE1, TMC5, TMEM106C, TMEM131L, TNFSF4, TOP2A, TPX2, TSPAN8, TTK, UBE2C, USP13, USP7, VAMP1, VAMP3, VTCN1, WASF2, ZNF107, ZNF423

Down-regulated or lower (242):
ACP5, ADAM19, AKTIP, ALCAM, ALDH3B1, AMACR, AOX1, APBA2, APOC1, APOE, ARHGEF28, ASNS, ATF3, ATF4, ATP10A, AVEN, AZU1, BASP1, BBOX1, BHLHE41, BHMT, BPIFA1, C6, CACNB3, CADM1,
CAPG, CAPNS1, CASP1, CBS, CCL18, CCR2, CD1B, CD1E, CD55, CDC42EP3, CDH13, CDH2, CDH6, CDKN1A, CEMIP, CHAC1, CHGB, CHN1, CIAO1, CLCA2, CLIP3, COBLL1, COL4A5, COQ8A, CORO1C,
COXFA4L2, CPA3, CSDC2, CST3, CST6, CSTA, CTBP2, CTH, CXCL2, CYB5A, CYFIP2, CYP2J2, CYP4A11, DDIT4, DEFB4A, DIXDC1, DNAJB9, DNAJC10, DNAJC12, DNAJC7, DNASE2, DPP4, DST, DUSP10, EAF2,
ECHDC2, EEF1A2, EEF2, EGLN3, EHD3, EIF4A1, EIF4EBP1, ELANE, ELL2, EPHB2, FABP6, FBP1, FCER1A, FCN3, FHL1, FLRT3, FOSB, FOSL2, FOXC1, FRY, FSD1, FZD6, GAD1, GADD45A, GALNT14,
GALNT3, GJA1, GLYAT, GNA15, GPER1, GPM6A, GPR137B, GRIA2, GSTT1, GTPBP8, HACD1, HDAC9, HERPUD1, HMOX1, ID4, INPP4A, IRF4, IRF8, ITGB6, KCNJ16, KRT6A, L1CAM, LEPROT, LRRN3, LTA4H,
MAMLD1, MAOA, MAP7, MCL1, MCOLN1, MICAL2, MME, MMP1, MPDZ, MPO, MS4A1, MXI1, MYCL, NDNF, NETO2, NIPAL2, NLGN4X, NMB, NNMT, NPDC1, NR4A1, NUP85, OLIG2, OMG, P3H2,
PDZK1IP1, PEX11A, PGC, PLCB4, PMAIP1, PON2, PPP1R15A, PPP1R3C, PPP2R3A, PREPL, PRKACB, PRMT1, PSAP, PSAT1, PSG5, PTPRM, PYCR1, QPCT, RAB32, RAB3B, RAB3GAP1, RAD23B, RETREG1, RGS13, RNF167,
RPS6KA2, RRAS2, RSL24D1, S100A7, S100A8, S100A9, SAMHD1, SCGB1A1, SDC1, SEL1L3, SEMA3C, SEMA4C, SERPINB3, SERPINB4, SERPINE2, SFTPA2, SFTPC, SFTPD, SGK1, SHMT2, SLC15A2, SLC16A4, SLC17A3, SLC1A1, SLC1A4,
SLC1A5, SLC27A2, SLC30A1, SLC34A2, SLC38A1, SLC38A2, SLC3A1, SLC44A4, SLC47A1, SLC7A5, SMPDL3A, SOSTDC1, SPON1, ST3GAL5, ST6GALNAC5, STK10, STMN2, STX1A, SV2A, SYNGR3, TACSTD2, TFPI2, TGM2, THBS1, TLR4,
TMEM259, TMEM47, TNFRSF11B, TNFSF10, TNKS2, TPM2, TRAF4, TRIB3, TSC22D1, TSPAN1, TSPO, TXNDC9, UCHL1, VLDLR, VOPP1, WNT5A, ZNF586
